# Methylnorlichexanthone

Organism: Homo sapiens
Source: Enrichr library LINCS L1000 Chem Pert Consensus Sigs
Set type: genes differentially expressed after treatment with a drug or compound
Resource: https://maayanlab.cloud/sigcom-lincs/#/Download

Up-regulated or higher (245):
ABCA8 ABHD6 ACOX2 ACTC1 ADA ADAM10 ADAMTS1 AHR AK1 ALDH3B1 ANPEP ANTXR1 AQP3 ASRGL1 ASXL2 ATG3 ATP6V1D AUTS2 AXL BAG2 BAZ2B BCHE BIN1 BST1 BTBD3
BZW1 C1RL CAPG CAVIN3 CCL2 CCR2 CCT2 CD14 CD1D CDC123 CDC20 CDC42 CDC42EP3 CDH2 CFAP20 CFAP298 CFH CHGB CKAP4 CKM CLDN10 CLNS1A COG2 COMMD4 COX7A1
CP CPPED1 CSF2RA CSRP3 CTSZ CX3CR1 CXCL1 CYP3A5 DACH1 DDX39A DHRS7 DIXDC1 DMXL2 DOCK4 DPYD DUSP1 DZIP1 EDN3 EFHC1 EIF1AX EMX2 ENPP2 EXPH5 FAP FBXO9
FCN1 FGFR3 FIBP FOS FOSB FXYD2 FXYD6 FZD2 GASK1B GDI2 GLIPR1 GPX1 GREM1 GSTO1 GSTP1 GSTT1 GTPBP8 HAT1 HMBS HOXB2 HSPA6 IFIT1 IFITM2 IFT20 IFT88
IL7R IRF8 IRS2 JAM3 JPT1 KCTD12 KLF4 KLHL41 KRT18 KRT7 LACTB2 LCN2 LDB3 LGALS2 LIMCH1 LPXN LUM LZTFL1 MAMLD1 MANSC1 MAP4K5 MB MEIS1 MFAP5 MGST2
MITF MNDA MOCOS MRPS2 MS4A6A MT1E MTCH1 MUC16 MUC2 MUC4 MYL1 MYOT NACC2 NEK7 NIPSNAP1 NPTX2 NR4A2 NUAK1 OAT OLFM4 OLR1 PAEP PAFAH1B1 PAIP2B PAK1
PAN2 PBLD PCNA PCOLCE PDGFRA PDLIM2 PDLIM5 PDZK1IP1 PEG3 PER2 PFKM PGAM1 PHYH PID1 PIH1D1 PLCB4 PLLP PMP22 PODXL POLR2I PPA1 PRDX2 PRPF18 PRUNE2 PSMD9
PTGDS PTGIS PTPRD PYROXD1 RAI2 RARRES1 REG1A RIN2 RPP38 RTN2 RTN4 S100A2 S100A9 SAMHD1 SCGB1D2 SCGB2A1 SCPEP1 SEMA6A SERPINB6 SERPINE2 SFPQ SGK1 SIK1 SLC16A5 SLC22A4
SLC44A1 SLC44A4 SLC4A4 SLC7A7 SMARCD3 SNRPB SNX10 SOX11 SPA17 SPINK1 SPON1 SRSF7 ST18 SULF1 TANK TBX3 TDRD7 TGM2 TIMM17B TIMM22 TLR4 TMEM231 TNFAIP2 TNNC2 TNNI2
TNNT1 TOP1 TOX3 TPPP3 TRAPPC3 TRHDE TSPAN1 TST TTN TUBA1A TUBB4B UBA3 UBE2D1 VCAN VDR WFDC2 ZBTB20 ZDHHC11 ZDHHC6 ZEB2

Down-regulated or lower (246):
A2M, ABCC1, ABHD3, ACAT2, ACLY, ACTA2, ACTG2, ADM, AKAP12, ALDH5A1, ALOX15B, ANXA1, ARAP2, ARMCX3, ARMCX6, ASPN, ATP2A3, ATP6AP1, BANK1, BCAM, BMP2, C1QA, C1QB, CA12, CA2,
CALCA, CAMK2N1, CANX, CAV1, CCDC86, CCL20, CCND2, CD163, CD38, CD44, CD72, CD96, CDC50A, CHAC1, CIAO3, CITED1, CLU, COCH, COPG1, CPE, CRISP3, CST7, CXCL14, CYTL1, DBN1,
DCLK1, DDIT4, DEPP1, DHCR7, DLK1, DNAJA3, DNAJB6, DSG3, ECPAS, EIF1AY, ELMO1, ENTPD1, EPB41L4B, ERAP1, ERAP2, ERG, EZR, FABP4, FABP5, FAM162A, FASN, FGF13, FOXD1, FOXN3, FOXO1,
G0S2, GGCT, GLG1, GLUL, GPI, GPR107, GPX3, GRP, GUSB, HACD3, HCFC1R1, HECA, HILPDA, HLA-B, HLA-C, HMGCS1, HMOX2, HOMER1, HOMER2, HOPX, HSPA1A, HSPG2, IGFBP2, IGFBP5, IGSF1,
IKZF1, IL2RG, INSIG1, IRS1, ISOC1, ITGA6, JAG1, KDM3A, KDM5D, KLHL21, KLK11, KRT16, LAMP5, LBH, LPL, LRP8, LRRC8B, LSM5, LYVE1, LYZ, MALL, MAOB, MAZ, MCCC2, METTL18,
MGP, MGRN1, MINK1, MMP9, MOAP1, MRPS16, MRTFB, MS4A1, MSL2, MSMO1, MYH11, MZB1, NAB2, NELL2, NFE2L1, NOTCH3, NPC1, NPY1R, NRCAM, NRN1, NTAN1, NTRK2, OGT, OLFML2A, OPN3,
P2RX5, PAX5, PDE2A, PDE8B, PDGFC, PDGFRL, PDXDC1, PEX11A, PIM2, PKIA, PKP1, PLIN1, POLR3E, POU2AF1, POU4F1, PPBP, PPP1R16B, PRDM2, PRG2, PRKCSH, PSMF1, PTDSS1, PTGER4, PTHLH, PTN,
PTPRCAP, RAB29, RALBP1, RAP2A, RETSAT, RFC5, RFTN1, RNASET2, RPS4Y1, RRAGD, RRBP1, RREB1, SCD, SDC3, SERPINB9, SFRP1, SLC16A1, SLC24A3, SLC2A1, SLC39A14, SLC6A14, SLC75A1, SLC7A1, SLC7A5, SLC7A8,
SOCS1, SPARCL1, SPTAN1, SPTBN1, SRPX, STK39, STOM, STXBP1, SYNGR3, TBC1D9B, TCF7L1, TECR, TENT5A, TERF2, TGFA, TGFB1, TIMM9, TLE1, TM7SF2, TMEM131, TMEM135, TMEM158, TMEM268, TNFRSF21, TOR1A,
TPD52, TPM4, TRPM4, TSPAN7, TSPYL5, UBFD1, UCP2, UXS1, VAMP1, VDAC1, VLDLR, VTCN1, VWF, WASF2, WDTC1, WWC3, XK, ZBTB16, ZMAT4, ZNF512B, ZNF589
